Organism: Homo sapiens
Source: Harmonizome dataset LINCS L1000 CMAP Chemical Perturbation Consensus Signatures
Set type: small molecule perturbation
Association: gene-small molecule associations by differential expression of gene following small molecule perturbation
Measurement: gene expression by L1000 assay

Increased expression (230):
UGT2A3, GIPC2, ADGRL2, KIF20A, ATOH1, KIF20B, ACE2, ARHGDIB, YARS2, CSF1R, OAS1, SPATA6, PDGFD, KLHL4, SATB1, TYROBP, TLK2, RNF128, MINDY1, RPS28, TEX15, SPINK4, NOX4, CHRNA1, NYX,
COPS7A, KCNK12, LIPG, PRUNE2, PARM1, FZD4, CLCA1, SKP2, MAPK10, AASS, USP18, SLC17A1, CYP19A1, ACP6, KIF15, ABCB1, C2CD5, VGLL4, NDUFA9, TXN2, RGS5, EPB41L3, PIN1, WBP11, SAP30L,
FCER1G, HJURP, SLC22A2, ABHD6, IFI44L, TBC1D31, PTEN, MYCT1, CNGA3, GINS3, MUC3A, INTS13, PKIG, TDRD7, NDRG4, INHA, ATP11A, MX1, ERCC6L, TIMM44, PANX1, DSN1, SPRING1, TMEM115, MGAT4A,
PPP2R2B, CYTH4, METTL17, ZW10, PPP2R5E, FABP2, FBXO3, TOGARAM1, LRRC19, EIF2D, CHP2, PPP1R14D, RIGI, CDC27, IGSF1, VAMP1, MLF2, TRAF3IP3, PPARGC1A, TBC1D8B, TEFM, PIGB, ARMC8, L1TD1, COQ7,
SULT1B1, CCDC15, URB2, NAP1L3, TUBD1, CDH6, LCP2, CEP43, LILRB4, TEK, SATB2, MPHOSPH9, SULT1E1, FAR2, SCO2, CCSER2, AAR2, ZBED8, CENPE, SYNJ2BP, ACYP1, IFIT1, LARS1, CD160, CDC25C,
BPTF, SULT4A1, BLM, TSPAN12, HELLS, XAF1, NUDT7, FLT4, XKR8, TOR1A, PGF, DCHS1, ACSS3, PLEKHA5, PARP2, RBM19, GPR4, EDNRB, RNF130, MUC2, NPTX2, SMPDL3A, TNNT2, TOX, NR2C1,
KIAA1614, HMG20B, ARVCF, RCBTB2, YPEL1, BIRC2, MMRN1, TNFRSF11A, MX2, IFIT3, RECQL, IFI27, KLK1, CNTLN, DNMT3B, FSTL1, KBTBD11, FLT1, FAM120C, SSX2IP, NKAPD1, GDAP1, KIF23, KIF18A, RNASE3,
SLC12A2, SAMD4A, HNF4G, GREM1, CORO1A, TAAR3P, A2M, CEP162, ZMIZ1, PRDM4, NXPE4, MYRIP, PDLIM4, TBCE, RIC8B, CHRNA6, PCDHGC3, DEFA5, NDN, PPT1, GADD45B, KCNMB4, APOE, FANCC, PRDM14,
GSTZ1, GATC, AGPAT5, CELF2, CDH2, FAM13B, NUDT15, ANKRD49, MRPL46, ING4, SNRPF, NOX1, BBOX1, CNR1, NDUFAF7, CTSW, SLF2, PRDX2, ERGIC2, NUSAP1, ZBTB7C, ZNF85, FANCL, PARP8, HYAL2,
ADAM10, PCCB, TTLL5, PCSK2, DET1

Decreased expression (179):
SERTAD3, SLPI, CCT6A, LAPTM4B, ELF3, APOH, ENTPD3, EPCAM, PORCN, PDXK, GRB14, TPD52L1, CFH, SEC14L1, CBS, SIM2, ADH7, EXOSC7, HABP2, C4BPA, CPT1A, RNF141, F2, DLX5, TANC2,
EHF, CYP2E1, PRSS21, PIAS3, RFX3, ANXA4, NUDC, HS3ST1, VTN, FTH1, SERPINA10, WFDC2, LAMB3, GABRP, CKMT2, MID1IP1, PFDN2, CFD, TMPRSS4, CNKSR1, TMBIM1, MYRF, AKR1C2, SLC29A2, ZNRD2,
CES1, PLEKHA6, GSTO1, CD40LG, GTF3C5, PEA15, TGM3, GORASP1, DGKA, TCF4, MLPH, PKP4, TUBA3D, ALCAM, AMIGO2, PHLDA2, VTCN1, ADAMTSL4, HGD, TJP3, NADK, ELP3, PACS1, CSN2, FOLR1,
DNASE1L1, CR1, SNAI2, DHPS, PTPN14, UBFD1, OXSR1, DPT, GABRA3, IL1R1, P4HA2, LALBA, ICA1, C5, C4BPB, TM4SF4, PAPSS1, CYB5R1, TMEM156, TMEM134, C14orf93, ACVR1, ENO3, MMP19, CAMTA2,
STATH, SCUBE2, CLUL1, CRMP1, PRAME, PLPPR1, SERPINB5, NQO1, AKR1C1, MAGEA3, IL21, EPS8L2, F5, SLC15A2, FUT2, FGB, ARL4A, EML3, IRS1, HSPB7, NOTCH2, PSMB1, EREG, ZNF778, KNG1,
NDUFV2, EMILIN2, FCN3, RFPL2, S100A3, QRSL1, IL2, DENND4B, C7, KHNYN, LRP1, DLX6, C11orf24, MAP3K9, PON1, RNF32, SLC2A6, KRT5, PCDHGA9, SLC43A3, PPID, SHMT2, CR2, FXYD3, CTC1,
ALPP, POLD2, ANXA11, AHSG, CYP4F11, MXD1, F9, IL16, HOXC13, POMZP3, UPK1B, ZNF132, LINC01963, ZNF282, MPPED1, GFPT1, DLL3, PSMG1, ITIH3, ADH1B, NSD3, G6PD, FOXA2, ADAM9, ITIH1,
PSCA, ERMP1, YIF1A, SLC35C1

Gene set: BRD-A78042852
